Organism: Homo sapiens
Source: Enrichr library Disease Perturbations from GEO
Set type: genes differentially expressed in disease samples or models against controls
Resource: http://www.ncbi.nlm.nih.gov/geo/

Up-regulated or higher (284):
A2M, ACO2, ACSL1, ACTB, ADO, ALDOA, ALOX5AP, ANXA11, ANXA2P2, AP1G2, ARF4, ARF6, ARHGDIB, ARL4A, ARL8B, ARPC1B, ARPC2, ATF4, ATP13A3, ATP1B1, ATP6V0B, ATP6V0D1, B2M, B3GNT5, BAZ1A,
BCL2A1, BHLHE40, BID, BIRC3, BRK1, BSG, C1D, CCL1, CCL2, CCL20, CCL3, CCL4, CCR1, CCR5, CCR7, CCT2, CD180, CD1E, CD274, CD40, CD63, CD74, CD83, CDKN1A, CEP170,
CFL1, CH25H, CKLF, CLIC1, CREG1, CSF1, CST3, CXCL10, CXCL11, CYC1, CYCS, CYP1B1, CYP51A1, CYTIP, DAPK1-IT1, DCUN1D3, DDX3X, DDX5, DENND5A, DHX15, DNAJA1, DNAJB11, DNTTIP2, DUSP5, DYNLL1,
EEF1A1P9, EEF2, EIF4A3, EIF4G2, EIF5, EIF6, EMP3, ENO1, EOLA1, FAM13B, FAU, FBP1, FBXL5, FDFT1, FGL2, FOLR1, FPR3, FSCN1, FTH1P5, FTL, FYTTD1, G0S2, GADD45A, GAPDH, GBP1,
GLA, GLRX, GNA13, GPR183, GPR35, GSN, H3-3B, HCAR3, HCK, HIF1A, HLA-B, HLA-DQA1, HLA-DQB1, HLA-DRB5, HMGCR, HMOX1, HSP90AB1, HSPA1A, HSPA1B, HSPA8, HSPB1, HSPH1, ICAM1, ID2, ID2B,
IDI1, IER2, IER3, IER5, IFI30, IFIT1, IFIT2, IFIT3, IL10RA, IL1B, IL1R2, IL1RN, INHBA, INSIG1, IRF8, ISG15, ITGB2, JUNB, KMO, KPNB1, LAMP3, LCP1, LOC100505937, LOC100507328, MAPRE1,
MAT2A, MCOLN2, METRNL, MICU2, MIR155HG, MIR22HG, MMP12, MRC1, MREG, MRFAP1, MRPL3, MRPS30, MRPS6, MSC, MSMO1, MT-CO2, MT-ND4, MVP, MYADM, MYL12A, NAA50, NCF2, NCKAP1L, NDUFAB1, NEMP1,
NFKBIA, NFKBIZ, NMD3, NOPCHAP1, NPC2, NR4A3, OAZ1, PABPC3, PANK3, PIM3, PKM, PLAT, PLAU, PLAUR, PLEK, PLEKHO1, PLEKHO2, PLPP3, PMAIP1, PNRC2, PPIB, PPIF, PPP1CA, PPP1CC, PPP1R15B,
PPT1, PRKAR1A, PRNP, PSMD14, PSTPIP2, PTGER4, RAB1A, RAB33A, RAB7B, RAB8A, RACK1, RAP1B, RASGRP3, RASSF2, RASSF5, RCC2, RHOA, RNF19A, RPL18AP3, RPL19, RPL24, RPL26, RPL27A, RPL36AL, RPL41,
RPS19, RPS25, RPSA, SAMSN1, SAT1, SDC4, SERINC5, SETP4, SF3B1, SLA, SLAMF7, SLC16A3, SLC20A1, SLC2A14, SLC2A3, SLC5A3, SLC7A11, SNX11, SNX30, SOD2, SRSF2, SRXN1, STARD4, STIP1, STX12,
SUCNR1, SYNGR2, TAF7, TALDO1, TCERG1, TENT2, TFEC, TFRC, TLNRD1, TMBIM6, TMEM165, TMSB4X, TNF, TNFAIP3, TNFAIP8, TRA2B, TRIB1, TSPO, TUBA1A, TUBA1B, TUBA1C, TUBB, TUBB3, TUBB4B, TUBB6,
TXNRD1, UTP3, WARS1, WASHC4, WNT5A, YWHAG, ZC3H12A, ZDHHC20, ZNF267

Down-regulated or lower (316):
ABHD3, ACP5, ADA2, AHR, ALOX15, APEX1, AQP3, ARL6IP5, ARLN, ARPC3, ARRDC4, ASAH1, ATP1B3, ATP5F1B, ATP5F1C, ATP5F1E, ATP5MF, ATP5MK, ATP5PD, ATP5PF, ATP6AP1, ATP6AP2, ATP6V1E1, ATP6V1F, BCL6,
BLNK, BLOC1S6, BTF3, C17orf58, C19orf53, C1orf162, C1QBP, CCNG2, CCNI, CD1A, CD1C, CD200R1, CD52, CDIPT, CDKN1B, CHCHD2, CHMP4B, CLEC4A, CLK1, CNOT8, COX4I1, COX5A, COX5B, COX6C, COX7A2,
COX7C, CRABP2, CRYBG1, CS, CSNK2B, CTSB, CTSL, CTSS, CYBC1, DCAF6, DCSTAMP, DEGS1, DHRS9, DPYSL2, EAPP, EEF1B2, EID1, EIF3G, EIF3H, EIF3L, EIF4H, ERH, ERP29, EVI2B, EVL,
FABP4, FABP5, FBXO6, FCER1A, FGD2, FGR, FNIP2, FOXQ1, GABARAP, GABARAPL2, GGTA1P, GNAI2, GNAS, GOLGA8B, GOLGA8H, GPNMB, GPX1, GSTO1, GSTP1, GTF2E1, GTF3C6, H2BC12, H3P6, HADHB, HEXB,
HLA-DMA, HLA-DMB, HLA-DPA1, HLA-DRB1, HLA-DRB6, HMGN1, HMGN2, HMGN3, HNRNPA1, HNRNPA3, HNRNPDL, HNRNPK, HSP90AA1, HSPA5, IAH1, IFI16, IFNGR1, IL1R1, IQGAP1, ISCU, ITGAE, ITM2B, JTB, KCTD12, KLF10,
LAMTOR1, LAMTOR2, LAP3, LDHA, LEPROT, LINC01010, LMO2, LOC100510495, LSM1, LSP1, LUZP6, LY96, LYZ, MALAT1, MAT2B, MDH1, MEA1, MICAL1, MICOS10, MIR1244-3, MRPL15, MSN, MT-ATP6, MT-CO1, MT-CO3,
MT-ND2, MT-ND3, MTCH1, MTDH, MTHFD1, MYL12B, NAA20, NACA, NBPF14, NBPF15, NBPF9, NCAPH, NDUFA1, NDUFB9, NDUFS2, NDUFS5, NDUFV2, NEDD8, NFXL1, NIBAN1, NIPSNAP2, NME1, NME1-NME2, NME7, NOP10,
NOP58, NORAD, NSA2, OIP5-AS1, OST4, PABPC4, PAIP2, PALLD, PAN3, PARK7, PARP4, PCBP1, PDCD10, PDHB, PFKP, PKIB, PLA2G7, PNRC1, POLD4, POTEKP, PPIA, PPM1M, PRDX1, PRDX6, PSMA1,
PTMA, QPCT, RAB10, RAB31, RAB7A, RAC1, RASA1, RASSF3, REEP5, RNASE6, RNF13, RNF139, RPL10A, RPL12, RPL13AP6, RPL14, RPL17, RPL22, RPL23A, RPL26L1, RPL27, RPL28, RPL29, RPL30, RPL31,
RPL32, RPL34, RPL35, RPL36, RPL37A, RPL39, RPL9, RPLP1, RPLP2, RPN1, RPS13, RPS14, RPS14P3, RPS17, RPS18, RPS20, RPS21, RPS23, RPS26, RPS28, RPS29, RPS3, RPS3A, RPS4X, RPS6,
RPS7, RPS8, RTN4, S100A11, SAMHD1, SARAF, SCP2, SDC2, SDCBP, SERTAD2, SET, SGK3, SH3BGRL3, SHTN1, SIDT2, SIGLEC10, SIRT1, SKP1, SLC25A46, SLC25A6, SLC27A3, SLC38A2, SNRPB2, SNRPD2, SPAG5,
SPCS1, SPINT2, SPPL2A, SRP9, ST13, STARD7, STK24, SULF2, SUMO2, TAX1BP1, TAX1BP3, TBCA, TGFBR2, TIAM1, TIMP2, TMA7, TMEM14B, TMEM50A, TMSB10, TNFRSF11A, TOB1, TOMM6, TPI1, TPT1, TSPAN31,
TXNIP, UBA3, UBA52, UBB, UBL3, UBL5, UFC1, UFD1, UQCR10, UQCRB, UQCRFS1, VDAC1, VMP1, VOPP1, YWHAB, YWHAE

Set: Bacterial Infection C0004623 human GSE4748 sample 414
Study: GSE4748
